# 3MutC GSE2815 mcf7:77

Organism: Homo sapiens
Source: Enrichr library MCF7 Perturbations from GEO
Set type: genes differentially expressed in MCF7 cells after a perturbation
Resource: http://www.ncbi.nlm.nih.gov/geo/

Up-regulated or higher (387):
UQCRB HNRNPAB PPP1CC UQCRH KRT19 DNAJB1 COX7A2L SNRPE CDH1 RPL35 RHOA SDCBP TGIF1 NDUFS5 SOD1 CAPNS1 PARK7 SCRN1 CMTM6 NET1 RPS5 SUMO4 RBBP7 UQCRQ EIF3H
RAB11A MIR21 MDH1 MLPH TSEN34 CDK2AP1 CHCHD3 HSPA1A S100P PPDPF NDUFA13 RPSA ARPC3 TGFBI TUBB3 TMSB4X APRT CDKN3 RPL27 EPCAM ATP5PD PSMC4 GDE1 ATP5MG RPL36A
KPNA2 RPS6 H3P6 CALML5 CANX RPL22 NEDD8 ATP5F1E RPS6KB1 RPL14 APLP2 YBX1 TOB1 MRPL33 PTGES3 GNAI3 TMEM183BP THOC7 TOMM7 ELOB ESRP1 YWHAQ RTRAF H2BC12L COX7C
MPC2 SLC25A5 TMSB10 RPL37A RPS7 PTTG1IP IER3 FKBP4 FDFT1 PPM1D RPL26 ESYT1 RHOC HYOU1 NPM1 COX7B YWHAZ NME1-NME2 ZNF706 EIF3CL FTL PABPC3 MGP ATP5IF1 UBA52
CDIPT RPS16 EIF4A3 UNG GTF3A HINT1 H2BC21 CMC2 POLR2I XBP1 EPHX1 DRG1 H2AZ1 ANXA2 OLA1 S100A11 RNF44 EMC8 ZNF217 RPS3 SMURF2 ERP29 HMGB3 TSPAN13 GDI2
FTH1P5 RPS8 BTF3 SLX1A ARL6IP1 RPL13 BLOC1S5 ATP5F1A CIB1 LAPTM4B MT1H GLO1 CSDE1 RPL8 SYPL1 SLIRP TM9SF2 DSP HMGN2 JPT1 TMEM14B PCBP1 RTN4 PGD NDUFC1
CA8 EIF3K GLUL CACYBP GLA EEF1A1P9 PKM HSPA1B RPL11 RPL19 CSNK2B DECR1 SLC25A24 RRM2 PRDX1 LXN PRDX6 MCM6 NDUFA1 CYC1 FTH1 TRAPPC2L RPL4 ALCAM RRS1
RPS15 G6PD PSMC1 SPINT2 RPL37 MYL12B NSA2 GNG5 RPLP1 RPS24 RBM47 CERS2 TFF1 PCTP ADRM1 RPS26 NANS ST6GALNAC2 SEC11A GCH1 TST CNBP TFRC COX6B1 IFITM3
CD24 UGP2 NQO1 PPA1 NDUFB2 MYL6 PSMB7 GDPD3 TUBA1A TMED10 SLC39A6 DDB1 NUTF2 SUPT4H1 IGFBP4 PSMA6 EPAS1 H2AC19 OAT CRABP2 RPL9 ATP5PF RPN2 BCAP31 EIF3L
RPS18 CEP15 GOT2 NXF1 CTSD COX5A MIR1244-3 SFPQ USP32 CBX3 MRPL18 LSM3 HSPE1 TKT TPD52L1 SKP1 CDC50B NHP2 RAB11FIP1 CCT5 TUBB6 RPS27A U2AF1 MIF TUBA1C
RPL10A IDH1 HSPA8 SPATS2L DNAJA1 PHB2 SELENOT PAPSS1 RPS27 RAD23B RALA DYNLL1 LGALS3 IRAK1 IDH2 RAN MRPS17 B2M MEA1 AGR2 GID8 BUB3 TBCA NUCLEOLIN MT1X
ATP5MC3 TAX1BP1 SOX9 COXFA4 LOC728825 MYL12A NDUFB4 HUWE1 S100A10 RPS25 BUD23 HSPB1 HNRNPH1 PFDN4 SERPINA3 POMP HMGN1 PHF10 LRRC59 CETN2 HSP90AA1 VAMP3 MT2A KCMF1 RPL29
BOLA2 RPS11 SNRPD2 EPB41L4B HSPH1 ATP5PB SRP14 CTNNAL1 CBR3 ARCN1 NDUFB1 ATP1B3 TPM4 HIF1A UCP2 ACTN4 RPL3 DHX15 LDHA DHRS2 POP4 H2BC5 ISOC2 RACK1 HSP90AB1
TAGLN2 SARS1 PSMB3 RPL24 PSMD12 ALDOA GSTM3 PEBP1 RLIM RPS20 H1-10 TMED2 DSTN DBI RPS28 MAP2K1 HMGB1 HSPD1 MCM7 NDUFAB1 KLHDC2 EEF2 RIOX1 RPL13AP6 COX6C
RAB8A PPP4C SLC12A2 EMP2 OAZ1 LGALS1 DDX21 RBMX GSPT1 SSR4 TEX2 ATP5MJ H2BC12 IMPA2 RPS21 CTCFL DCTPP1 SUMO2 PSMB6 EFHD1 ENO1 METTL9 SEC61B CKS2 LITAF
PNP ARF1 MAP1LC3B MT1HL1 SAT1 RPL27A GGCT PTMA RPL36 EDF1 COX8A BAG3

Down-regulated or lower (213):
PUF60, GALNS, RPL34, APH1A, CCNG1, RPL30, RPS29, NOMO2, SHMT2, VCP, IFRD2, ATXN7L3B, CHD4, MKNK2, TRIB3, TMEM208, HGS, SEC61A1, AQP3, CYCS, RPL13A, MT1E, ZYX, UBE2S, MANF,
PLOD3, TIMP1, P4HA2, CPSF4, MORF4L2, BEX3, UBB, RPL41, BCAS3, RPL32, SNRPF, TRIM37, SPAG7, GATA3, PFN1, CDK4, SNRPG, FPGS, UQCR10, TOMM40, SNF8, PSMA4, RPL23A, RPS4X, AARS1,
KRT18, RAB25, H3-3B, PRPF8, MRPS22, AKR1C2, S100A14, MMADHC, BMS1, EEF1A1, PSAP, PPIA, PSMA5, VDAC2, UBC, SCAMP2, HNRNPA1P10, RPL17, GARS1, ARMCX6, SELENOW, LRPAP1, MCTS1, COX7A2, SUCLG1,
RPL39, RPL7A, S100A6, FAU, LTBR, CCT4, CCT3, YTHDF1, GAPDH, EEF1A2, SNHG32, EEF1G, ACTR1B, COX6A1, MRPL49, EEF1D, ATP6V0C, NFE2L1, IER2, EIF4G1, CDKN1A, MTCH1, RPLP0, TUBA3C, CDC42SE1,
LSM8, ECH1, ERH, VTI1B, MISP, CYB5R1, EIF1, SULT2B1, UBE2M, PSMD14, BSG, HLA-A, BATF, CTSL, INF2, TRMT5, ARPC5L, CCNB1, SYNGR2, TPBG, ATP5F1B, CALM2, RPL38, DERL1, BASP1,
SFXN1, CCNI, POLR2J, PABPC1, RND3, CRIP2, ATF4, PSMD6, GNAS, PRSS23, NACA, KPNB1, NBPF10, POLD4, PTMAP5, PRKD2, ZNF207, CST3, SLC25A6, NUCKS1, SUMO3, DDB2, ID1, TROAP, COPS5,
CLIC1, CARS1, FLNA, TUBA1B, ACTG1, RPL23, SEMA3C, RPS19, NOL11, AKR1C1, RPL21, SET, TRIAP1, GHITM, TPT1, ATP5MF, RPS27L, SRP19, CEP170B, RPL18AP3, GDF15, PABPN1, PPP2R1A, UBA1, RPL10,
SERPINH1, RPS17, MALL, PI4KB, EIF4A2, TNFRSF12A, SF3B2, GPRC5A, SMARCD2, SRSF5, CSTB, DNAJA3, AP1M2, CFL1, PSMA1, TOMM6, APPBP2, RNF187, IP6K1, AHSA1, DOLPP1, FBL, CYB561, RPS15A, TRIM16,
COQ10B, TPD52L2, CD63, RPS13, MRPL57, NOP53, BCAS2, GOLGA3, RPS2, EEIG1, RDX, HSPA9, ISG15

Study: GSE2815
